Gene set: CPC004 HCC515 24H-amsacrine-10.0
Species: Homo sapiens
Database: Enrichr library LINCS L1000 Chem Pert
Set type: genes differentially expressed after treatment with a drug or compound
Resource: https://clue.io/

Up-regulated or higher (112):
GLIPR1, GABRG2, ATPAF2, ITPR1, GUF1, LSM14A, GZMA, CASP6, NR3C1, CD47, AP1M2, GAPDH, SORBS3, CDC6, C1orf54, ZMIZ1, MPC2, CDK4, CDC20, ARG2, SYK, ATG9A, NPM1, ADCYAP1, SMC1A,
KIRREL1, KIAA0753, BIRC5, CASP10, APOO, CMAS, RTN3, HOMER2, CA14, VAPB, HNF4G, CDADC1, ABCA5, BAP1, HTR5A, DDIT4, CERS4, NVL, ITGA4, GP9, ATP11A, VWA7, FGF5, PCK2, ACKR4,
CRBN, GABRB3, NPR1, ACTG1, TBC1D31, UTP14A, FRY, GOLGA2, CIAO3, AMDHD2, BAX, ATAD3A, KLHL21, RAB3GAP2, SYTL2, ANXA4, CENPF, ATP2B3, ARF3, PDIA3, EGF, CLEC4M, RNF167, AP2S1, CCL25,
DYRK1B, GRIN2A, BTD, ARHGAP28, HS2ST1, CCDC59, RMC1, CHD8, PYGL, PRCP, CREB3L1, JPT2, NRL, ARHGEF3, DDX28, XYLB, MPIG6B, CHST3, EDA, KIF5C, REG1CP, KCNF1, LAMA2, FAM131B, MVB12B,
DDB1, LOXL3, C11orf71, TLL2, HYMAI, CCHCR1, PWP1, CCR9, SH3BP5, AQP1, UBQLN2, GPR107

Down-regulated or lower (157):
ABCF2 ACSL5 ADAMTS2 ADCY9 ADD3 AGPAT2 AKAP13 AKTIP ALDH6A1 AMOT ANAPC5 ANGEL2 ANK2 ANKRD12 AP1S1 ARAP2 ARHGAP15 ARHGEF16 ARHGEF6 ASCL1 ASF1A ATP5F1C ATP8B2 ATP9A AURKA
B3GALT1 B3GNT3 B4GALT1 B4GALT7 BEX4 BICC1 BLOC1S1 BMAL1 BNC2 C19orf53 CACFD1 CACNA1I CAMK2B CASKIN2 CASP1 CBLB CD55 CD6 CD81 CENPC CENPN CEP97 CFAP410 CGREF1 CHD3
CHL1 CLEC7A CLN3 CLPX CLTA CLU COCH COL6A1 COPB2 COPE CPNE6 CRB1 CREM CRISP3 CRK CRY2 CRYBB1 CTRB2 CYP1A1 DAXX DBR1 DDX27 DEFB1 DHDDS DICER1
DNASE2 DNPH1 DSP DYNC1LI2 EHF EIF5A ELK4 EML3 EMX1 EP300 EPS8 ERGIC3 ETV5 EVA1B FAM50A FARSA FN1 FUBP1 GFPT1 GLRX GNG5 GSTZ1 H2BC8 HBS1L HESX1
HMGN5 HOXD11 HSD17B12 HSPH1 IGF2R IGHM ITGB3 ITSN1 JMJD7 KCNJ12 KNOP1 LCOR LINC01565 MACF1 MAPKBP1 MELK NAV2 NOLC1 NPBWR2 NR2F6 NRIP2 NRIP3 OGT OXCT1 PCM1
PDE4DIP PKLR PMAIP1 PMP22 PNLIPRP2 POLD4 PRR16 PRUNE1 PSG3 PTPRC QTMAN RETREG2 RPL39L RRN3 SGF29 SKIC2 SYNRG THAP11 UBE3B XK ZNF783 ZNF79 ZNHIT2 ZNHIT6 ZSCAN12
ZSCAN16 ZSCAN18 ZSCAN2 ZSCAN5A ZSWIM1 ZYX ZZEF1
